Organism: Homo sapiens
Source: Enrichr library LINCS L1000 Chem Pert Consensus Sigs
Set type: genes differentially expressed after treatment with a drug or compound
Resource: https://maayanlab.cloud/sigcom-lincs/#/Download

Up-regulated or higher (244):
ZNF692, GUCY1B1, NOL11, CA12, RPL10, REG3A, SLC37A4, AKAP8, ZNF606, ACVR2A, KIAA0930, MCM3, APLP2, TFF2, GTF3C2, SPEN, TNFAIP6, TRAPPC3, NOP56, EIF3B, RBM8A, PRUNE1, SPRY1, TOX3, SPON1,
PIK3R1, TIMM13, DDX39A, RNF138, HNRNPA3, CDK2AP1, ZDHHC6, NRP1, MFNG, ANKRD10, WDR82, EXT1, PLAT, TFF1, MAOA, GUCY1A1, LRBA, ARPP19, GSAP, NUP107, SPRY2, BTBD2, MREG, ENTR1, SST,
SCG2, EML3, TSPAN8, NPY, PDP1, PAK6, PRELID3B, PTCD3, PLEKHF2, CHST2, TARDBP, SCYL3, SLCO4A1, SLC5A6, SLC1A2, FABP5, NOP16, PLAC8, LGALS2, SERPINI1, ABCE1, SRSF7, RAMP1, ZBTB18, CD52,
DPT, C5, ACSL5, IPO5, DUSP4, SPATA20, UQCC1, FOSL1, ANKRD46, LRP5, MMD, KANK1, TGFBRAP1, ITGA2B, SMC1A, SRM, SEMA4C, TNC, TMEM158, ZDHHC13, ATXN10, ITGA4, NUCLEOLIN, INTS6, PIP4K2B,
ICMT, LRIG1, DNAAF5, STEAP1, SLC4A4, PRKCB, CHCHD7, AMD1, SLC27A5, PCF11, PITPNC1, ANKRD28, FAM3C, SLAMF7, SPINK2, CD74, POLRMT, ADO, MYB, CCNE2, ACTR5, LYN, TEX2, AVL9, PPARG,
WASF1, MTHFD1, MYC, DNAJC12, CDC25A, EPN2, MRPS2, SRC, E2F8, DUS1L, SOX9, GALNT7, EHMT2, MYO5C, PLOD2, FAM117A, SRSF1, GOLM1, CDCP1, LUC7L3, PDE2A, CREB1, GSTT1, PRSS3, NUP160,
SUV39H1, KIF18B, NAA15, USP7, BCL2, F12, DUSP2, DPYD, FAM216A, ZBED5, ZNF22, CA2, HLA-DPB1, CXCL9, PAN2, ATP13A3, AREG, PISD, CD36, FARSA, KCNE4, CAMKK2, PSRC1, METTL3, SPTSSA,
EREG, PRP4K, TOP2A, NBPF10, PMS1, PDE10A, RAB40B, EXOC7, CRYM, CXCL1, LMNB2, EIF4ENIF1, FABP4, PILRB, LSM5, SOX11, DDX3X, AMT, GINS1, ADORA2B, CCL8, PTDSS1, PUS1, CXCL11, CCDC47,
GNL3, CD44, AGAP1, IFRD2, SOD2, SLC16A1, MEX3D, CAD, ASPH, ANKRD17, DNAAF2, POLG2, TMEM176B, GPRASP1, DVL1, CLUH, THAP11, ALDH18A1, IARS2, IRS2, CXCL13, INSIG2, POLE2, LONP2, RPS5,
TFAM, NSMAF, NETO2, UBE2N, STX10, CRLF1, RANBP1, SLC11A2, ZCCHC14, GAL, UBE2M, REC8, SATB2, CCL20, CRHBP, ZNF91, DUT, MTERF3, LRRC59

Down-regulated or lower (249):
AUTS2, CYP4B1, RPS4Y1, HSPB8, ASS1, BGN, KRT14, MCAM, CD14, P3H2, ABCG1, SQSTM1, MYL9, EZR, STXBP6, PELI1, SPP1, POPDC3, MGST3, SH3BGR, RELB, SDC4, ITIH5, WWC1, RND3,
ANXA3, MYH11, GADD45B, IFIT1, ASNS, PDGFA, HSPA6, MT1X, FBXO2, MT2A, SERPINA5, PTN, DMD, SELENOP, DEFB1, TFDP2, NUPR1, LMCD1, SLC39A8, LHFPL6, ATF3, GJA1, PDGFC, CNN2, MET,
NEDD9, ISG15, INHBB, BMP7, MID1, ANXA2, TUFT1, HERC5, GPNMB, NAP1L1, MAGED2, GM2A, TNNC1, ACTG2, CADM1, SEL1L3, MUC2, TP53I3, NCF2, ERAP2, NMRK1, MGP, CCN1, INSIG1, S100A11,
MAP1LC3B, NDRG1, FLRT3, EIF1AY, CRK, AQP3, TACC1, IFI27, IL1R1, RGS13, QPRT, MBNL2, IFIT3, LITAF, CCN2, FEZ1, EDN1, AMIGO2, ANXA1, MATN2, ID3, MAGEA1, CFI, S100A9, RGCC,
APOD, LGALS1, FZD2, LGALS3, CAV2, KCNJ16, TYROBP, COL4A3, BLNK, NAGK, SCGB1D2, SRGN, DKK1, MAMLD1, ARPC1B, SCNN1A, LAMB1, ADGRG2, CLTB, RHOB, MT1HL1, ERP29, HSPA8, BIRC2, SCGB2A1,
AMOTL2, CLDN3, OLR1, VAT1, SERINC5, DAB2, TNFSF10, ECM1, DDIT3, NEFH, PAPSS2, CRYAB, SERPINE1, EDN3, CLIC5, KLF6, CD55, LBH, KRT19, RTCA, MUC1, GAS6, PFDN4, ZYX, CBR3,
SLC7A11, ANOS1, DNAJB2, SLC31A2, SAMD4A, CSRP2, CRISP3, KRT23, S100A8, NR2F2, TRAM2, DNAJC6, SOX10, HSPA4L, GPRC5A, MFAP3L, PSMD4, PTGDS, LTBP2, FOLR1, CSTA, MSLN, CLIC3, TOMM34, BIRC3,
EMP2, KDM5D, ABHD4, MAL, CLU, TOX, FXR1, GOLT1B, TACSTD2, SERPINA1, ACTA2, TFAP2C, SCGB1A1, BLVRB, KRT15, VWF, VAMP8, VLDLR, LCN2, RCAN1, CX3CR1, NRN1, PADI2, TAGLN, PLLP,
ALCAM, NEBL, EEF1A2, TAX1BP3, HERPUD1, HBB, IFITM1, MCUR1, MX1, IGF1R, AQP1, SLC34A2, PSAP, TGFBR3, ISG20, TRIM22, CEACAM6, CYB5R2, LTBP1, ABCA3, CFD, RAB11FIP1, HSPA2, BHLHE41, S100P,
ALOX5AP, UCP2, PPBP, STOM, LEF1, STAR, DNAJC1, JCHAIN, MT1H, TRIM29, FERMT2, IFI6, BAMBI, SLPI, HMOX1, CHIT1, GTPBP8, FAM107A, IGFBP5, ATF5, ZHX2, NDNF, CAV1, DAAM1

Set: Y-39983
